Gene set: Haloprogin
Species: Homo sapiens
Database: Enrichr library LINCS L1000 Chem Pert Consensus Sigs
Set type: genes differentially expressed after treatment with a drug or compound
Resource: https://maayanlab.cloud/sigcom-lincs/#/Download

Up-regulated or higher (246):
ABCC1 ABHD3 ADM AKR1B1 AKR1B10 AKR1C1 AKR1C2 AKR1C3 ALB ALCAM ALOX5 ANKRD11 ANKRD28 ANXA1 ANXA3 AP2A2 AQP1 AREG ARHGAP29 ARPP19 ASNS ATF3 ATF4 BAD BHLHE40
BMP2 BRD4 BTBD3 BTG3 C5AR1 CADM1 CAV1 CAV2 CBS CCN1 CCN2 CD163 CD40 CD55 CDKN1A CHAC1 CHI3L1 CHN1 CHST15 CLEC2B CLIC5 CNN3 COL11A1 COMP CSRP1
CSRP2 CXCL8 CYB5R2 CYP1A1 CYP1B1 CYP4B1 CYTH1 DAPK1 DDIT3 DDIT4 DEPP1 DFFA DKK1 DNAJB1 DOCK4 DPEP2 DUSP4 DUSP5 EDN1 EGR1 ELF3 ENAH EPHA2 EPHX1 FABP4
FAM171A1 FN1 FNDC3B FOSB FOSL1 FOXO1 FOXO3 FSCN1 FTH1 FXYD5 FZD5 G6PD GAB2 GADD45A GADD45B GCLM GPRC5A GPX2 GRB7 GUSB HBB HERPUD1 HMG20B HMOX1 HSPA2
HSPA6 HSPH1 ICAM1 ID1 IER3 IER5 IFRD1 IGF2BP3 IKZF1 IL15 IL32 IL6 IRF1 ISG20 ISLR ISYNA1 ITGB1 JUNB KLF11 KLF13 KLF2 KLF5 KLF6 KRT17 KRT19
KRT7 KRT81 KYNU LAMP3 LCN2 LIMCH1 LMNA LRRC15 LTF MAFF MAGEA3 MAGEA6 MARCO MCL1 MFSD12 MKNK1 MMP19 MOCOS MRPL19 MSLN MYC MYO10 NCK1 NEBL NFIL3
NFKBIA NQO1 NR4A1 NTRK2 NXN OSMR PAPSS1 PARD3 PCDH9 PCK2 PCOLCE PDGFC PELI1 PFKP PGD PHLDA2 PIEZO1 PIR PLAAT3 PLEC PLPP3 PLTP PLXNB2 PPP1R15A PPP3CA
PRSS21 PSAT1 PSMF1 PTK7 PTP4A1 RAP1GAP RASIP1 RBMS1 RELB RGCC RGS2 RHOB RIPK4 RIT1 RNASE1 RNH1 RPP38 RPS6KA2 S100A12 S100A8 S100A9 S100P SCGB1A1 SERTAD2 SFTPC
SH3GLB1 SIK1 SLC16A6 SLC20A1 SLC3A2 SLC5A6 SLC7A11 SLC7A5 SLC7A7 SLCO4A1 SNX7 SOX4 SQSTM1 ST3GAL1 STAM STIP1 SUPV3L1 SWAP70 TACSTD2 TALDO1 TBC1D8 TCIRG1 TFAP2C TGIF1 TGM2
THBD TIPARP TLR4 TNFAIP2 TOB1 TP53BP2 TRIM16 TRIM29 TSC22D1 TSKU TXNRD1 UBQLN2 VTCN1 VWF WAC YBX3 YME1L1 YY1AP1 ZFP36L1 ZFP36L2 ZNF217

Down-regulated or lower (246):
ABCB1, ABHD2, ACAT2, ACTA2, ADH1C, ADH5, ADO, AGR2, AGTR1, AHCYL2, AK4, AMACR, ANG, AOC1, ARL6IP5, ARMCX1, ASCL1, ATP5MC2, ATP5ME, ATP8A1, B4GALT6, B4GAT1, BCHE, BEX1, CALML4,
CANT1, CCND2, CD164, CD200, CDC42, CDH10, CEACAM1, CEACAM5, CEACAM6, CHCHD7, CLCA1, CNN1, COBL, COCH, COG7, CORO1A, COX17, CPE, CROT, CRYBG1, CRYL1, CSAD, CST3, CTSC, CTSG,
CTSH, CUX2, CXCL12, CYB5A, CYFIP2, CYP3A5, CYTL1, DCTN3, DCXR, DPP4, ECHDC2, ECI2, EFNB3, EIF4E, ETFB, FABP1, FAM131A, FAM149A, FAM169A, FAM216A, FBXO5, FGF13, FGF9, FHL1, GADD45G,
GALNT11, GATM, GGH, GHR, GINS2, GNA11, GNG10, GOLGA8A, GOLGA8H, GPRASP1, GSTA4, HIGD2A, HMGB3, HNRNPAB, HOPX, HOXC10, HOXC6, HPGD, HSD11B1, HSD11B2, IFT27, IGFBP5, IL17RB, IPCEF1, IQGAP2,
KCND3, KLHL23, LETMD1, LGALS3, LGALS3BP, LIMA1, LRBA, LY6H, MAF, MAGED2, MAGEH1, MAOA, MATN2, MGST2, MICAL1, MPPED2, MRPS16, MRPS28, MRPS33, MST1, MUC1, MUC2, MXRA7, MYCL, MYT1,
NAB1, NAP1L2, NCAM1, NDUFA1, NDUFA7, NDUFB2, NDUFB6, NFKB2, NKG7, NME5, NNT, NOL3, NOL4, NPY, NPY1R, NREP, NSG1, NT5DC2, NUDT11, OLFM4, PAN2, PCNA, PCP4, PCYOX1L, PDCD4,
PDLIM3, PDZK1, PDZRN4, PEG3, PEX11A, PGAP1, PIGN, PLAC8, PNMA8A, POLE2, PPP3CB, PRKAG2, PRKAR2B, PRKCQ, PRKX, PROM1, PRSS3, PRTN3, PRUNE2, PSTPIP2, PTGER3, PTPRN2, PTTG1, PURA, RABAC1,
RACGAP1, RARRES2, RASSF4, RBBP8, RBP1, REEP1, RGS17, RNASE2, RNF128, RNF167, RPL26L1, RPS26, RPS4Y1, RRM2, SATB2, SAXO6, SCG3, SCG5, SCML1, SCNN1A, SFRP1, SLC37A4, SLC3A1, SLC44A4, SLC46A3,
SLC4A4, SMPDL3A, SORBS1, SORL1, SPARCL1, SPATS2L, SPINK4, SPINK5, STK39, SUCLG1, SUV39H1, TARP, TCEAL1, TFF3, TFPI2, TLN1, TMBIM4, TMED3, TMED9, TMEM176A, TMEM176B, TMEM38B, TMEM47, TMX4, TOR1A,
TOX3, TRAPPC6A, TSPAN12, TSPAN13, TSPAN6, TSPAN8, TSPOAP1, TYRP1, UBL5, UNC13B, UQCR10, VPS13A, WDTC1, XPO7, ZBED8, ZFP30, ZG16, ZNF107, ZNF302, ZNF432, ZNF83
